Organism: Homo sapiens
Source: Enrichr library LINCS L1000 Chem Pert Consensus Sigs
Set type: genes differentially expressed after treatment with a drug or compound
Resource: https://maayanlab.cloud/sigcom-lincs/#/Download

Up-regulated or higher (249):
ABCC3, ACOT7, ACP5, ADORA2B, AKAP12, ALDH3B2, ALDOA, ALOX15B, ALPL, ANOS1, ANXA1, ANXA4, AQP3, ARNT2, ATIC, ATP10B, ATP9A, AZGP1, B4GALT2, BACE2, BANK1, BPIFA1, C7, CASP10, CCL21,
CCR2, CCT5, CD1B, CD1C, CD209, CD55, CDC25B, CDC42EP4, CDK4, CEACAM1, CEACAM5, CEACAM6, CHI3L1, CIB2, CISH, CLC, CLU, CNOT3, COL1A2, COL4A3, COL5A2, COXFA4L2, CRABP1, CRYBG3, CSGALNACT1,
CSRP1, CSTA, CTNND1, CXCL14, CXCL5, CYP11B2, CYP1B1, DCLK1, DCTPP1, DENND1B, DHRS9, DMBT1, DNAJB1, DTL, DTX4, DUOX2, DUSP5, E2F2, EFNA5, EGLN3, EIF1AY, EIF5A, ENDOD1, EPHA3, EPHB2,
EPHB3, FCER1A, FCHO1, FCN3, FGFR1, FHOD3, FKBP10, FKBP4, FLNA, FRZB, FSCN1, FXYD2, FXYD6, GALNT6, GAREM1, GATAD2A, GCNT3, GIMAP5, GLB1L2, GMPS, GNAI1, GPD1L, GPI, GPRC5A, GPRC5B,
HOPX, HOXC10, HSPA6, IER2, IFITM1, IL18, IL1R1, ITPR3, JAG1, KCNS3, KCTD12, KDM5D, KHSRP, KLF5, KRT18, KRT20, LBH, LIF, LIMCH1, LPAR6, LPCAT1, LRP4, LTK, LYVE1, LYZ,
MACF1, MARCO, MAT2A, MAZ, MBOAT7, MCM2, MCM4, MCM5, MCM7, MDFIC, METTL1, MEX3D, MLEC, MMP12, MMP3, MMP7, MMP9, MPZL1, MT1E, MT1F, MT1G, MT1H, MT1HL1, MT1M, MT1X,
MT2A, MUC5AC, MYBL2, MYH14, NCKAP1, NEBL, NES, NETO2, NF2, NFATC3, NFIB, NMU, NOP56, NOTCH3, NQO2, NT5DC2, NUCB1, NUDC, OLFM4, P3H2, PAPSS2, PCNA, PDE8A, PDZK1IP1, PGC,
PID1, PLBD1, PLXNA1, PMEPA1, POLE2, PON3, POP7, PPP6R1, PRMT1, PRPF31, PSMC3, PSMD2, PTGES, PTPRN2, PYGB, RAI14, RFC5, RNASET2, RNF167, RPA3, RPS4Y1, RRBP1, S100A8, S100A9, SCARA3,
SCGB1A1, SDC1, SDC4, SEMA3C, SEZ6L2, SF1, SF3A2, SIX2, SLC12A2, SLC16A1, SLC19A1, SLC34A2, SLC39A14, SLC5A1, SLC6A14, SLCO4A1, SMAGP, SYNM, TCF7L2, TCN1, TFPI, TGFBI, TGM2, THBS4, TLR4,
TM4SF1, TMC5, TMEM100, TMPO, TMSB15A, TNFRSF21, TNFSF10, TOR3A, TRIB2, TRIM28, TRIM36, TSPAN4, TTLL12, TUBA4A, TXNDC9, UBE2S, UNG, VNN1, VWF, WWC1, ZBTB20, ZNF304, ZNF551, ZNF586

Down-regulated or lower (241):
ABAT, ABCA1, ABCB1, ACKR3, ADAMTS1, ADH1B, ADIPOQ, AGO3, AGT, ANKRD46, ANPEP, AP1S2, APBB2, APOC1, APOD, AREG, ARL6IP5, ARMCX1, ASPA, ATF3, BASP1, BEX1, BEX4, BST2, BTG2,
BTN2A2, CAP2, CCDC90B, CCNG1, CD200, CD69, CD9, CDC20, CDKN1A, CDKN1B, CHCHD7, CHD7, CHGA, CHN2, CLEC11A, CLIC4, CLK4, COL15A1, COMMD10, COX7C, CPQ, CPVL, CRIP1, CRYL1, CST1,
CTSK, CXCL10, CXCL11, DAAM1, DCPH1, DDAH1, DDB2, DDIT4, DEPTOR, DFFB, DGLUCY, DHRS2, DNAJB6, DNAJC15, DNAJC3, DNAJC6, EBAG9, ECM1, EFHC1, EIF1B, EIF2S3, ELF1, EMX2, ENPP4, ENY2,
ESR1, EYA2, F13A1, FABP4, FAM117A, FAS, FBXL12, FDX1, FIS1, G0S2, GADD45A, GPC3, GPR88, GRB14, GREB1, GREM1, GRIA2, GSDME, GSTM3, HACD1, HERC6, HIGD2A, HMGCR, HOXB2, HSPA13,
HTR2B, ICAM1, IDI1, IFI27, IGF2BP3, IGFBP2, IGSF1, IKZF1, INTS8, KHDRBS3, KLF9, KLHL24, KRAS, KRCC1, LAMB1, LEF1, LGR5, LIMK2, LPXN, LRIG1, LSM8, LUM, LY96, MAGED2, MAP7,
MARCKS, MBP, MCTP1, MEF2A, MEIS1, MFAP5, MGAT2, MICB, MMP11, MOAP1, MRPS16, MSRB2, MYB, NDUFB1, NEK9, NFYA, NPC2, NPY1R, NRCAM, NSA2, NT5E, OSR2, OXA1L, PDCD4, PDE4DIP,
PDP1, PDZK1, PERP, PFN2, PHYH, PIK3R1, PJA2, PLA2G15, PLK2, PLP1, PLXNC1, PMAIP1, PNISR, PODXL, PRAME, PRKAR2B, PTPRG, RAB11FIP2, RAB29, RABGAP1L, RAD51C, RALGAPA1, RAP2C, RCHY1, RDH11,
RFX5, RGS1, RGS10, RHOB, RIOK2, RIT1, RMND1, RNF139, RPS27L, SC5D, SCD, SCG5, SCGB1D2, SCGB2A1, SELENOT, SERINC1, SERPINA6, SERPINB2, SERPINI1, SESN1, SH3TC1, SHTN1, SIAH2, SLC19A2, SLC31A2,
SORL1, SOX17, SQLE, SRPX, SSH1, ST3GAL6, STC2, SUV39H1, TAB2, TAC1, TANK, TFEC, TGIF1, THBS1, TIGAR, TIMP3, TIPARP, TM2D1, TMEM158, TMOD1, TNFAIP3, TNFRSF10B, TNFSF4, TP53I3, TPD52L1,
TRAF1, TRAPPC3, TRIM22, TRIM37, TRMT11, UBL3, UGT2B17, UQCRB, VCAM1, WASF1, WIPI1, YPEL5, ZBTB18, ZMAT3, ZNF165, ZNF226

Gene list: CMAP-PRISM-TP7
